# CPC016 HEPG2 6H-wortmannin-10.0

Organism: Homo sapiens
Source: Enrichr library LINCS L1000 Chem Pert
Set type: genes differentially expressed after treatment with a drug or compound
Resource: https://clue.io/

Up-regulated or higher (32):
ACTB, ADGRE5, AK2, ASAP2, ATP5F1D, B9D2, CALM1, CBX8, CD3G, CLEC4A, DPT, DSG2, DYRK1B, EBP, GFAP, IRS4, JPT2, LEPR, NRG1, NTRK2, PKP3, POLD4, POU5F1P4, PTK2B, PWP1,
RHOV, SKIC2, SLC5A6, SMC1A, SPACA9, TLCD3A, TXNRD1

Down-regulated or lower (48):
- ADRA1A (adrenoceptor alpha 1A)
- BRF2 (BRF2 general transcription factor IIIB subunit)
- HSPG2 (heparan sulfate proteoglycan 2)
- CFAP68 (cilia and flagella associated protein 68)
- TEX41 (testis expressed 41)
- BICD1 (BICD cargo adaptor 1)
- PMP22 (peripheral myelin protein 22)
- DLGAP1 (DLG associated protein 1)
- ST3GAL6 (ST3 beta-galactoside alpha-2,3-sialyltransferase 6)
- IGF1R (insulin like growth factor 1 receptor)
- CEP170 (centrosomal protein 170)
- AKAP17A (A-kinase anchoring protein 17A)
- NFIB (nuclear factor I B)
- CYP2A7 (cytochrome P450 family 2 subfamily A member 7)
- CCDC25 (coiled-coil domain containing 25)
- CELF2 (CUGBP Elav-like family member 2)
- CREBBP (CREB binding lysine acetyltransferase)
- WNT7A (Wnt family member 7A)
- CDC40 (cell division cycle 40)
- KXD1 (KxDL motif containing 1)
- NR2E3 (nuclear receptor subfamily 2 group E member 3)
- RARB (retinoic acid receptor beta)
- SOX11 (SRY-box transcription factor 11)
- PKLR (pyruvate kinase L/R)
- CD164 (CD164 molecule)
- PMPCA (peptidase, mitochondrial processing subunit alpha)
- WSB2 (WD repeat and SOCS box containing 2)
- DNMT3A (DNA methyltransferase 3 alpha)
- PNLIPRP2 (pancreatic lipase related protein 2 (gene/pseudogene))
- EPS8 (EGFR pathway substrate 8, signaling adaptor)
- ZNF783 (zinc finger protein 783)
- NPBWR2 (neuropeptides B and W receptor 2)
- ACSS3 (acyl-CoA synthetase short chain family member 3)
- MPP3 (MAGUK p55 scaffold protein 3)
- CMPK1 (cytidine/uridine monophosphate kinase 1)
- ITGB3 (integrin subunit beta 3)
- KRT31 (keratin 31)
- CPNE3 (copine 3)
- NR2F6 (nuclear receptor subfamily 2 group F member 6)
- IGFBP2 (insulin like growth factor binding protein 2)
- AGER (advanced glycosylation end-product specific receptor)
- CUL4B (cullin 4B)
- UBR7 (ubiquitin protein ligase E3 component n-recognin 7)
- PWP1 (PWP1 homolog, endonuclein)
- IL16 (interleukin 16)
- NAP1L1 (nucleosome assembly protein 1 like 1)
- JMJD7 (jumonji domain containing 7)
- ZNHIT2 (zinc finger HIT-type containing 2)
